# Trichloroethylene-1230 mg/kg in CMC-Rat-Kidney-5d

Organism: Rattus norvegicus
Source: Enrichr library DrugMatrix
Set type: genes differentially expressed in rat or human cells and tissues after a compound
Resource: https://ntp.niehs.nih.gov/drugmatrix/

Up-regulated or higher (309):
Aadat, Abcc4, Acaa2, Ackr3, Acox1, Acta2, Adh1c, Adora3, Agxt2, Ak4, Aldh6a1, Anxa1, Anxa5, Araf, Arf4, Arfgap3, Arl6ip5, Atp2b1, Atp5mc2, Atp6v1c1, B3GNT1, Baiap2, Bri3, Bsg, Bzw1,
C1qb, Ca2, Calb1, Canx, Card19, Cavin1, Ccn2, Ccng1, Cd63, Cdc50a, Cdh1, Cdv3l1, Cfl1, Chchd3, Chd1l, Chst10, Cib1, Cipc, Cisd1, Clcn1, Cldn3, Cldn7, Comt, Cpq, Crat,
Creg1, Crem, Cryab, Cryz, Csrp1, Ctnnal1, Ctsh, Ctsl, Ctss, Cul3, Cxcl10, Cxcl11, Cycs, Cyp4a8, Dab2ip, Dazap1, Ddx24, Dnaja2, Dnajb9, Dsp, Dstn, Dusp7, Echs1, Eci3, Ednrb,
Eef1b2, Eif2s2, Eif3a, Eif3g, Eif4a1, Eif5, Elovl1, Emc10, Emc3, Epb41l5, Epcam, Ephx1, Eps8, Etf1, Ethe1, Etnk1, Ezr, Fam76a, Fgl2, Fhl1, Fkbp5, Fmo3, Folr1, Fth1, G3bp2,
Gamt, Gatm, Gclc, Gclm, Gda, Gdf15, Gdi2, Ggh, Gldc, Glod5, Glul, Gnpnat1, Gpx3, Gramd1b, Grhpr, Gsta2, Gstm1, Gstp1, Gucy1b2, Haao, Hand1, Hao2, Hdac6, Herpud1, Hmga2,
Hmgb1, Hmgn1, Hnrnpa1, Hnrnpf, Hoga1, Hopx, Hprt1, Hspa8, Id1, Idh3g, Inhbe, Irak1, Irak2, Itgav, Itgb1, Ivns1abp, Khk, Klf9, Kmt2b, Kti12, Lamp1, Lamp2, Larp4b, Lcn2, Ldhb,
Litaf, LOC302085, Lrrfip1, Lypla1, Lyplal1, Med1, Mfn1, Mgat3, Mgat4b, Mgll, Mgp, Mif, Minpp1, Mmp11, Mpp1, Mrps35, Msrb1, Mtss1, Myh9, Nat8f3, Ndfip1, Nedd4l, Nherf1, Ninj1, Nit1,
Npm1, Nr0b2, Nr1d2, Ntmt1, Odc1, Optn, Oser1, Oxa1l, Pabir1, Palm2akap2, Pax8, Pck1, Pdk2, Pecr, Pef1, Pex11a, Pgrmc1, Pkp2, Plac8, Plekhb2, Pmvk, Popdc2, Ppcs, Ppfia4, Ppp1ca,
Ppp2ca, Ppp3r1, Ppp4r3a, Prlr, Psma1, Psma6, Pts, Pttg1ip, Pxmp4, Rab11a, Rab11b, Rab17, Rab5a, Rad23b, Rai14, Rapgef5, Rbbp7, Rbm3, Rdh16, Retsat, Rfk, Rhoa, Rin2, Rnf181, Rnf5,
Rpl10a, Rpl29, Rpp14, Rps17, Rps3a, Rps8, Rpsa, Rraga, RT1-Da, Rtcb, Sars1, Sdcbp, Sec11a, Selenbp1, Septin2, Serf2, Serping1, Sertad1, Slc20a1, Slc22a12, Slc22a2, Slc25a10, Slc25a3, Slc25a33, Slc27a2,
Slc2a2, Slc37a4, Slc38a2, Slc3a2, Slc4a4, Slc66a2, Slc6a8, Slc7a7, Slc7a9, Slco1a8, Smad4, Snx5, Sod2, Spp1, Spsb1, Srsf5, Srxn1, Stard10, Stat3, Stradb, Tacr1, Tagln2, Thnsl2, Tmbim6, Tmed10,
Tmed2, Tmed9, Tmem150a, Tmem252, Tnfrsf12a, Tnfsf12, Tns1, Tomm20, Tor1aip1, Tpm4, Tpt1, Tsc22d1, Tsc22d3, Tsc22d4, Tubb4b, Uap1l1, Ube2b, Ube2g2, Ube2z, UGT1A6, Umod, Unc5a, Upp1, Use1, Uso1,
Usp2, Vmp1, Vps51, Wdfy1, Ybx1, Ywhah, Zbtb7a, Zeb1, Zfp354a

Down-regulated or lower (291):
Abhd17c Acadm Acadvl Acly Acsm2 Acss2 Acy1 Acyp1 Aifm1 Akr1a1 Akr7a3 Aldh3a2 Amfr Ankmy2 Ankrd10 Ankrd13c Ankrd46 Anp32e Anpep Apcs Arl2bp Aspa Atp1b1 Atp5mc1 Atp5mc3
Atp6ap2 Atp6v1a Bcap31 Bckdhb Bend5 Bkgd Bmal1 Bola1 Bpnt1 Btbd1 Btg2 C13h1orf115 C17h6orf62-ps1 C18h18orf32 C1qbp Calm2 Calm3 Camk2n1 Ccdc126 Ccl6 Ccnl1 Cdipt Cdkn2c Cela1 Cggbp1
Chmp5 Churc1 Ciapin1 Cidea Clns1a Clpx Cltrn Cnn3 Coa5 Cog2 Col4a5 Copa Cops2 Cops6 Cops9 Copz1 Cox5a Cox7b Crocc Crym Cx3cl1 Cxcl12 Cxxc5 Cyp2e1 Dao
Dctn5 Dcxr Ddc Defb1 Dlat Dlc1 Dnaaf9 Dnpep Dpp7 Dpys Dram2 Dus1l Dynll1 Echdc1 Eef2 Enpep Ephx2 Erlin1 Esd Fads1 Fahd2a Fam91a1 Fam98b Fbln5 Fhl2
Fmc1 Fmo1 Fn3k Fuom Furin Fxyd2 G0s2 G6pc1 Gabarap Glyatl2 Gp2 Gstt3 H1f0 Hbs1l Hnrnpm Hsd11b2 Hspa4 Hspe1 Iah1 Ibsp Igfbp5 Immt Inmt Ip6k1 Irf2bpl
Kank1 Kat2b Kdelr2 Kgd4 Pnp L3hypdh Lage3 Lamtor1 Lgals3bp LOC100910973 LOC690109 Lrp2 Lrpap1 Lrpprc Maf Mal2 Manba Map3k12 Map4k3 Marchf6 Marcks Mavs Mccc1 Mcee Mecom
Mrfap1 Mrpl15 Mrpl52 Mrps16 Mrps24 Mrps33 Mtarc2 Ncbp1 Ndrg1 Ndufa5 Ndufb5 Ndufb8 Ndufs7 Nedd8 Nek7 Nid2 Nme2 Nomo1 Nr1h4 Nr2f2 Nudt18 Nudt4 Nudt7 Osbpl9 Osgin1
Pacc1 Pah Park7 Pcca Pccb Pdcd6ip Pdia3 Pfdn5 Pgcka1 Pitpnb Pitrm1 Pklr Pnrc1 Polr2f Polr2g Ppa1 Ppp1r1a Prkra Prph Psat1 Psma5 Psmb3 Psph Ptcd3 Ptger3
Puf60 Pyroxd2 Rab29 Rack1 Rap1gap Rbis Rbp1 Rbpms2 RGD1561181 RGD1564906 Rmi1 Rnpep Rpl12 Rpl6 Rps10 Rps11 Rps6 Rtl8a S100a4 Samm50 Sat2 Sdhb Sdhd Selenof Selenop
Septin4 Skap2 Slc16a1 Slc19a1 Slc25a25 Slc25a30 Slc29a3 Slc35b3 Slc45a3 Slc6a18 Slc7a12 Smad5 Smpd1 Snn Snrnp27 Snw1 Sod1 Sostdc1 Sparc Spp2 Sptbn1 Ss18 St3gal6 Stag1 Stt3b
Sub1 Sumo3 Swi5 Tff3 Thada Thap3 Thap4 Timm10 Timm8a1 Tmed7 Tmem134 Tmem14c Tmem204 Tmem223 Tmem256 Tmem50a Tmem50b Tmlhe Tmpo Tpcn1 Trappc2 Trim35 Tspan12 Tspan3 Txn1
Txndc15 Txnip Ucp1 Urod Usp33 Vdac2 Vdac3 Vegfa Vps25 Washc3 Wbp2 Xpo7 Xylb Ypel3 Zfand6 Zfp36l1
